Sulconazole
Homo sapiens, Enrichr library LINCS L1000 Chem Pert Consensus Sigs

Set type: genes differentially expressed after treatment with a drug or compound
Resource: https://maayanlab.cloud/sigcom-lincs/#/Download

Up-regulated or higher (244):
ABCB6, ABCC3, ABCC4, ABCG1, ABCG2, ACAT2, ACSL3, ACVR1, ADA2, AGR2, AKR1B10, AKR1C1, AKR1C2, AKR1C3, AKR7A2, ALOX5, ARHGAP32, ARHGEF2, ASAP2, ASNS, ATF4, ATP2B1, ATP9A, BHLHE41, CAMK2N1,
CAPG, CBS, CCNG2, CD163, CD209, CD99, CDK5RAP3, CEBPG, CEMIP, CFB, CHAC1, CHI3L1, CHKB, CHN1, CHN2, CHST15, CLDN10, CLGN, CLIC5, COL11A1, COL1A2, COL6A2, COLEC12, COMP, CPNE1,
CRABP2, CRYBG1, CSF1, CTH, CTSK, CYBRD1, CYP1B1, CYP51A1, DACT1, DCN, DDIT3, DDIT4, DDR2, DGAT1, DKK3, EEF1D, EIF4EBP1, F13A1, FADS2, FCGBP, FDPS, FEZ1, FKBP2, FN1, FST,
FTH1, G0S2, G6PD, GAS2, GAS6, GDF15, GFPT1, GLUD1, GOLGB1, GPX2, GRB10, HEPH, HERPUD1, HMGA1, HMGCS1, HMOX1, HOXB6, HSD11B1, HSPBAP1, IDH1, IGF2BP3, IGFBP6, IL15, IL1R1, INAVA,
INPP4B, IRS2, ISLR, ITGA5, ITGB4, KCNJ2, KCNN4, KDM5D, KDM7A, KLK10, KLK6, KLK8, KYNU, LAMB3, LARP6, LCN2, LEF1, LGALS1, LGALS2, LGR5, LHFPL2, LPAR1, LPIN1, LRRC15, LTBP3,
MAP4K4, MAPKAPK5, MDFIC, MDK, ME1, MME, MPST, MRPS16, MSMO1, MTHFD2, MTMR11, MUC16, MXRA5, MYO1D, NCOA2, NID2, NOTCH3, NQO1, NRCAM, NT5E, NUDCD3, NUPR1, NXN, OLFM4, OSR2,
PAN2, PBX1, PCK1, PCK2, PCOLCE, PDGFC, PDGFRA, PDLIM4, PGD, PHGDH, PIR, PJA1, PLEC, PLPP3, PLXNB2, PSAT1, PSD3, PSMF1, PTBP2, PUF60, PYCR1, QPCT, REG1A, REG1B, REG3A,
RHOF, RNASE1, ROBO1, RPS4Y1, RPS6KA2, S100A6, S100P, SC5D, SCD, SEC31A, SEL1L, SERPINA1, SERPINE2, SHMT2, SLC1A4, SLC39A4, SLC3A2, SLC48A1, SLC67A1, SLC7A11, SLC7A7, SNAI2, SOX9, SRC, SREBF1,
SST, ST18, STEAP1, SUSD6, TALDO1, TBL1X, TCIRG1, TFDP2, THBS2, TKT, TM4SF1, TM4SF20, TM4SF4, TMPRSS3, TNFAIP2, TNS3, TPBG, TRAF5, TRIB2, TRIB3, TRPS1, TSC22D1, TSC22D3, TSPAN8, TSPO,
TST, TWIST1, UBQLN2, UGDH, UPP1, USP3, VPS28, VPS72, VSIG4, WDR13, WDR45, WNT5A, WNT5B, XBP1, ZFAND1, ZHX2, ZNF217, ZNF532, ZNF589

Down-regulated or lower (249):
ACTN4, AKAP7, AKIRIN1, AQP3, ARC, ARHGDIB, ARL6IP1, B3GNT2, BAZ1A, BEX1, BICD2, BIRC5, BUB1, CALD1, CALR, CBFB, CCDC86, CCL5, CCN1, CCNA2, CCNB1, CCT2, CD79B, CD8A, CDC25A,
CDC6, CFAP20, CHORDC1, CHRDL1, CHSY1, CITED2, CKAP2, CKB, CKS2, CNN1, COG7, CORO1A, CRYAB, CSRP1, CSRP2, CST7, CXCL12, CXCL13, CXCL14, CYCS, CYP4B1, DCK, DHFR, DIO1, DLC1,
DLD, DLGAP5, DNAJA1, DTL, DYNLL1, E2F2, ECD, EFEMP1, EGR1, EHD3, EIF4A3, EIF5, ELAVL1, EXOSC4, F2R, FABP5, FAM216A, FAM3C, FASTKD5, FEN1, FLT3, GALNT11, GBP1, GEMIN4, GGA2,
GINS1, GINS2, GLIPR1, GLS, GNAS, GPI, GPM6B, GPNMB, GSPT1, GUCY1A1, GYS1, GZMA, GZMB, GZMK, HLA-DQA1, HSP90AA1, HSPA2, HSPB8, IDH3A, IFI27, IFI44L, IFIT1, IFT25, IGF1, IL13RA2,
IL32, IRF8, ISCA1, ISG15, ITGA4, JAG2, JCHAIN, JPT1, KIF20A, KIT, KLRK1, KPNA2, KRT13, KRT14, KRT15, KRT19, LBH, LGALS3BP, LMO2, LYZ, MATN2, MCAM, MCM6, MELK, METAP2,
MGAT2, MICB, MIS18BP1, MKI67, MRPL12, MRPS12, MRPS2, MSH6, MX1, MX2, MXRA7, NAA15, NEDD9, NKG7, NOP16, NPDC1, NPTN, NT5DC2, OLFM1, P2RX5, PAX5, PCLAF, PCNA, PDLIM3, PHTF2,
PIN1, PLK1, PLK2, PLN, PLS3, PNMA2, PNMA8A, POLE3, POLR2I, POSTN, PPIF, PPP1R1A, PPP2R5E, PRC1, PRPF4, PRTN3, PSME3, PTGER4, PURA, RAB4A, RAB5C, RACGAP1, RCAN1, REEP1, RFC2,
RFC5, RGS13, RGS4, RGS5, RHCG, RHOB, RPA1, RRM2, RSAD2, RTN2, RUVBL2, S100A2, SCG2, SCGB2A2, SCNN1B, SDC2, SELENOP, SFRP1, SFTPD, SHCBP1, SIK1, SLBP, SLC25A4, SLC26A2, SMYD2,
SNRNP25, SNRPB, SPAG6, SPIB, SPINK5, SPRR1A, SPRR1B, SPRR3, SPTSSA, SRSF7, STAP1, STARD7, STAT1, STEAP3, STK17A, SUV39H1, TAGLN, TBC1D4, TCL1A, TENT5A, TENT5C, TEX10, TFRC, TMEM70, TMPO,
TOP1, TOR1AIP1, TOR1B, TPM4, TPX2, TRIM22, TSPAN13, TUBA3D, TUBB2A, TUBB3, TUBB4B, TYMS, UBE2G2, UBE2N, UBE2S, USP36, VDAC3, VLDLR, VRK1, XPNPEP1, ZBTB1, ZDHHC11, ZNF331, ZWILCH
